# FUBP1 (DataSet_04_032)

Organism: Homo sapiens
Source: KnockTF
Method: differential expression after knockdown or knockout of a transcription factor or cofactor; direction is not given

Most changed genes, in the source's order (500):
VGLL3, CHRNB2, GRIP2, SEZ6, HABP2, NAV3, MYO18B, TESMIN, UNC13A, ITGAM, GEM, MMP3, TNFSF14, RASGRP3, ADAMTS16, SEMA3C, MUC5B, PTHLH, PCDH19, PI15, INPP5J, KCNH8, UGT2B15, AQP3, CHGB,
GRIP1, CYP7A1, LSAMP, NRG1, KRTAP3-1, ARHGDIB, PSG9, CRYAB, MMP1, PRODH, THSD4, ANKRD44, TMOD2, FAIM2, DSC3, PLEKHG1, IRF5, PLG, ZCCHC12, CD82, DNAH10, ATP1B2, GRIN2C, STRC, ADAMTS17,
RUNDC3B, ADAMTS9, RIMS4, SCHIP1, ANXA1, B3GNT7, CPLX1, SIGLEC14, DNAH1, CNTN4, TSPAN11, LIN28A, MSN, PNMA2, MAF, PBX1, LOC400548, PRDM6, CDH10, HSD17B6, HOXD1, XPNPEP2, C15orf62, BCL11A, DLX3,
SLC6A4, SYP, IL21R, ZNF462, MST1R, KCND1, RYR1, ALDH1L2, NPPB, ALPK2, TAS2R10, PSD, LEKR1, ODAM, CYP17A1, PELI2, SLC16A9, CCND2, RFTN1, ANGPTL3, NSD1, VNN2, SLC43A3, KRT15, UGT2B4,
MAPK11, CLIP4, DNAI3, VNN3P, RGS17, FRMPD2, MOGAT1, CRABP2, TSHZ3, EOMES, MMRN2, DPYSL3, PGC, CYP21A2, VNN1, UBD, NCF2, LBH, TUBA4B, IL17B, TAC3, HLA-DQB1, RORC, CST1, TRIM54,
DLK2, CYP4F2, SLC5A11, ANGPTL1, NFATC4, EFNB2, ENAM, ETS1, CNN1, NHLRC4, CNTN1, PLA2G4C, LOC441666, INSIG1, NLGN3, IZUMO1, CYP39A1, ADH1A, BTG2, RAB27B, GLIS3, TEX19, SCN4B, ADH1B, RFPL4A,
XG, ABCA12, H2BC6, SLC26A7, KIAA2013, TMEM156, NTN1, SLC17A4, KIF17, TGFB2, TUSC3, SHMT2, MMP2, CHD5, GPR83, SLC5A10, FSTL5, PPIL6, FLJ16779, HS6ST2, CIMAP1C, ACP5, CSTA, AQP4, NCKAP5,
GULP1, CAV2, ACTL8, RND1, RHOH, CFP, FBLN2, SPINK1, CORO6, ALDOB, CCL14, XIRP2, KLHL4, CYP2C18, SRRM3, BAAT, TTC39B, CELP, TSPAN1, SCN11A, SRPX, LOX, LOXL3, RAD51AP2, CCDC62,
PPP1R1B, HMGCS2, ZNF423, EGR2, CCDC13, RHPN1, ACTA1, VWDE, PRSS23, F13B, RASGEF1A, CPVL, CALB2, WDR72, HOXC9, CEL, HLA-DMA, ABCG1, ADAM11, THBS2, FHDC1, IL20RB, CTSO, LAYN, PHYHIP,
DCAF4L1, GRAMD1C, RAPGEF3, KIAA0040, EFNB3, CASQ1, PAOX, WFIKKN2, BIK, AGTR1, CACNA1F, IP6K3, S1PR3, PRF1, PCP4L1, ANKRD1, HPGD, SETBP1, WNK3, ATF3, BHLHE41, VAT1L, C1S, SNX32, KCNC1,
KIF6, KCNQ5, BCAS1, IFT27, SCLT1, GABRR3, LRRN4, MCHR1, ICAM5, ADAM23, SLC22A9, FAM180B, FRMD4A, CPLX2, NKPD1, HRH1, ELFN1, RASD1, RAB3IL1, CA9, CHAD, HDAC9, ADAMTS14, KLHDC7A, GC,
MSLN, LGALS4, SLCO2A1, ARC, HES2, VASH1, LHFPL4, LCE1E, GNG12, HMMR, UCA1, CTH, SLC2A1, C17orf107, TRIM22, SLC26A8, RTBDN, CFAP263, SLC22A25, DYDC2, IGFN1, CXCR4, CDK14, INA, CDC42EP3,
UGT1A6, PSORS1C3, DPYD, LRRC17, TBX15, CDCA7L, TLX1, SPTBN4, WDR54, LOXL1, ST8SIA5, PALLD, EMILIN3, BGN, GCAT, VSIG2, CACNA1D, TAGLN, IMMP1L, GSTA2, NTNG1, IGFBP2, AMIGO2, OLFML2A, LBP,
IL15, KIF14, CD14, LCTL, MIR17HG, ELN, ZBTB7C, TLR4, COL24A1, TMEM150C, UNC5B, BEX1, PDZK1IP1, SERPINE2, DISP2, GNAI2, BCAT1, SHISA4, SEC14L4, CABYR, CPZ, RRAD, DUSP5, CTSS, CLSTN2,
HDX, LYPD1, ABHD15, ITPR3, GADL1, CSRNP3, B3GALT5, TSPAN12, ARL14, KLF15, TNFRSF10D, RAB43, PGLYRP2, ITIH1, ADAM19, CYRIA, PRAF2, TMEM92, TMOD1, ZFHX4, SSTR1, NRP1, SLC4A5, SCN3B, CAMK2A,
DSEL, GGT5, ECM2, NR3C2, LY6D, FAM181A, CDKN1A, PBK, HRH3, EFHD1, LINC03040, ADAM32, SMPDL3B, AMOTL1, PLK1, TRIP6, LLGL1, BIRC7, WFDC2, RHOJ, FBXW10B, SYNCRIP, HOXA11, GUCY1A2, SSPOP,
ZSCAN4, SUGT1P3, KCNN4, PARP6, SCN4A, CCNB2, MBOAT4, AKR1C4, RAMP1, EMID1, APOBEC3B, MYO1A, OR6B1, CTLA4, PCYT1B, ABCA8, CAMK2B, SLC29A2, ANKRD24, SYCE2, HAPLN4, C1R, SAMD11, LAIR2, SMPX,
AGBL2, SLC40A1, GBP1, MAP3K14, CCDC78, C18orf54, TJP3, ATP6V1C2, HMGN5, PAQR8, PDE3A, RRAGD, LAMC3, PYGM, ATP1A3, MYLK4, DCST2, NIBAN3, TTLL6, ADRA1D, IRS2, ZNF418, C7, TGFBR3, TANC2,
PDGFB, MAPK8IP2, KRT20, PDE8B, SLC25A18, TEC, ZFHX2, SNAI3, C16orf86, MCM6, THSD7A, ABCA9, CYP24A1, DDN, CORIN, CUBN, EPHA10, LOC153910, AKR1D1, JUNB, FLRT3, IL18, BIN1, TGM5, ZNF35,
FAM171B, GLDN, CFHR1, CRLF1, PAPPA, PLCXD2, CSF1, CLDN14, COL6A2, HAS3, REM2, DUOX2, TNFRSF13C, NOD2, KLRK1, SUCLG2, GPR155, TRIM6, CES4A, ATP8A2, CPA4, PRIMA1, CCR7, STMN3, FAM8A1
